CLEC10A
Homo sapiens, Harmonizome dataset LINCS L1000 CMAP CRISPR Knockout Consensus Signatures

C-type lectin domain containing 10A (NCBI Entrez Gene Database, 10462)

Link: https://ncbi.nlm.nih.gov/gene/10462
Set type: gene perturbation
Association: gene-gene associations by differential expression of gene A following perturbation of gene B
Measurement: gene expression by L1000 assay

Increased expression (249):
ADO, BST2, LAMB3, AMDHD2, TGFBI, CST3, ABCC3, KRT17, GOLGA8A, KRT7, NIT1, AKAP8L, HMOX1, SEMA3C, CDC34, SPRED2, DUSP5, SLC38A1, COL15A1, MET, TYMP, IRS1, KRT14, GSTP1, PSCA,
AGR2, ACADVL, DGKD, ASNS, H1-0, CDIPT, MMP2, KRT18, PLXNB2, NEAT1, JAK1, EEF1A2, MARCHF8, CXCL9, MAGED1, GNA11, CD40, PRKCZ, KANK2, DNAJB2, BRD4, RBM47, MAEA, CDK5RAP3, TNS1,
SOCS1, FIS1, ACTC1, FABP4, G6PD, HECA, INPPL1, MPRIP, PRSS3, EIF4G1, TRIO, PDE2A, SFRP1, ELK3, TNFAIP2, CDKN1A, DNAJA3, EIF3B, RBPMS, GOLM1, TAX1BP3, SNRNP70, XIC, TGM2, PDE10A,
RERE, KMT5B, TIMP1, TSPAN13, LTBP2, RUBCN, RBM38, ID1, SLC24A3, HSPH1, RABEP2, HSPA1A, DHRS2, EFHD2, NOTCH2, MAGEA3, TFF1, CD70, FUCA1, SIK3, PDGFC, NUMA1, SEC24C, SMAD7, ADGRG2,
G0S2, CYTH1, INPP5A, TNS3, DVL1, NBPF10, CDC42BPB, LEF1, AP3D1, CRISPLD2, PBXIP1, SLC7A5, SETD5, EIF4G3, COL14A1, TUBA4A, IGHMBP2, SIAH2, KCTD5, OSBPL10, IGF2R, ACKR1, PLVAP, LYST, SULT1C2,
RNF6, MGAT4B, TBC1D9, FHL1, APOLD1, EGR2, GALNT7, ACTN4, ITGA3, LAMA5, SLC7A8, NPC1, DUSP7, SDC4, STK39, SBF1, PDXK, PACSIN2, MARF1, SIDT2, EDRF1, TENT5A, DOCK9, AKR1B10, ELF4,
CKM, TRIB3, RALGDS, STC2, PTBP1, PLCB1, EIF5B, HOOK2, DGS2, MICALL1, RETREG2, CD151, CCDC92, EHBP1L1, MED13, TCF4, ULK1, MYL2, CXCL13, SLC39A6, ABLIM3, HSPB8, CCS, ARNT2, GOLGB1,
ATG4B, PAN2, AP2M1, RHOD, MYO5C, CTSZ, PPFIBP2, KLHL21, STIP1, POU2AF1, FCER2, IRS2, UBA1, NCK2, ADGRE5, BIK, MAPKAPK2, RNPS1, GBP2, HLA-DPA1, SH3GLB2, UBXN6, PHACTR2, PARP12, TNNC2,
PMEPA1, TENT4A, ZNF768, UBR4, DGAT1, GTF3C1, RUNX3, CALCOCO2, TGFB1, SMARCA4, LAMP1, MICALL2, SLC7A11, AKT1, CERK, TNK2, ABCC5, NKTR, SRRM2, GPX3, ANXA5, FAM193A, PILRB, DAZAP1, HGS,
ADIPOR2, KHNYN, POLR2A, NCOR2, MBOAT7, LAMA3, SCUBE2, DSE, PALLD, LOXL1, DGKZ, BMP2, PAFAH1B1, GRINA, AKAP17A, LRP4, SLC7A1, AMIGO2, KRT16, EXOC7, C11orf24, SOX4, PIK3CD, ZSWIM8

Decreased expression (250):
BPHL, S100A9, TIMM22, S100A8, PITX3, BAMBI, PECR, THBS1, BBOX1, LCN2, FAR2, TUBB2A, SLC39A8, DOK5, SCGB2A1, LXN, CD69, NEBL, CFI, FCGBP, ANXA1, RGS4, RNASE1, CRABP1, LEFTY1,
NVL, CLDN8, RCAN1, CXCL14, DAXX, DDX11, TMEM14B, S100B, BCL2A1, HSPA2, FAM171A1, SAMSN1, SIRT5, GLO1, HSD11B2, RGS10, CD58, F2RL1, AGTR1, CLEC2B, BMP4, MUC2, BHMT, CLC, CXCL12,
CLDN3, SERPINF1, ALOX5AP, DCUN1D4, HPGDS, RPS4Y1, ITGA4, PLP1, NREP, RGS1, LITAF, RPP40, ABCA8, EAF2, PTPRZ1, CNN3, ATP5F1C, HTRA1, FMO4, NOX1, TMEM176A, EMX2, ECI2, PCK1, SRGN,
ARSL, SLC5A6, CXCL8, OLR1, MMP8, ACOT13, FOS, PLAT, AOC1, GRB7, KRT23, RCN2, PADI2, ADH5, LYRM4, MLF1, RARRES1, PAH, CLIC5, DPH5, S100A7, SELL, RPS14P3, PLS3, MRPL39,
GUCY1B1, APOC2, F3, PMP2, POLE2, TDO2, DLEU1, TIMM8B, GLDC, OPHN1, ASRGL1, EEF1E1, SPINK4, SLC17A1, GBA3, RAI14, PRG2, SSR1, APOO, CXADR, SNRPG, CCNA2, CRELD2, H2AZ2, ASCL1,
ARHGAP15, NQO2, ENPP4, ADORA2B, FABP5, MRS2, B3GNT2, CYP4A11, NEDD9, HLA-DQA1, FERMT2, CD48, C1QBP, HLA-F-AS1, CD300A, TXN, SDHD, GGH, CTSD, RPA3, APOC1, RNASE6, CCNG1, EDN1, PPT1,
SMAGP, GLYAT, ZIC1, PLG, SLC27A2, ARG1, BPI, LRRC17, FYB1, SKP1, KLF6, GABRP, SLC17A5, IFITM2, CD59, SELENOW, AKT3, NDUFA9, ZBTB10, ACAT1, SPON1, COX7B, ARL4C, C1orf54, CEACAM8,
MAP2K6, FGFR4, LCP2, CETN2, HSD17B6, CLCA1, CEBPD, MAGT1, CCN2, PLK1, SLC17A3, RUBCNL, NUDT21, FRZB, ACSM3, SKIC8, GSTO1, MS4A12, TMEM176B, LGALS13, GAS1, NDUFA1, CEL, GMFB, TFR2,
MRPS18B, CNIH1, AQP3, ATF3, RNASE2, FAM107A, GATC, BMP7, TCTN2, MUC16, CYP27A1, CEMIP, TERT, AMACR, ORM1, PROM1, TFCP2L1, MUC4, ADSL, SATB2, CFAP20, TUBB2B, KLK6, TREM1, ELOVL2,
GPM6B, EVI2A, HMGCR, DHFR, SERPINA3, MAL, CHI3L1, CYP4F3, SERPINA5, PIPOX, SOX10, TMEM231, PPBP, INSM1, GAP43, DEFA4, H1-4, FABP1, SLCO4C1, PEX2, PRKCQ, FCGR3B, SNX10, DCXR, C6
